AC-55-GO91_0.01uM
Homo sapiens, Harmonizome dataset NIBR DRUG-seq U2OS MoA Box Gene Expression Profiles

Dose=0.01uM, Acetamide, N-[5-[3-(1H-imidazol-1-YL)-4-(methylsulfonyl)phenyl]-4-methyl-2-thiazolyl]-, lipid kinase inhibitor;Phosphatidylinositol 3-Kinase (PI3K) Inhibitors targeting PIK3CG (Novartis, 53429448)

Link: https://pubchem.ncbi.nlm.nih.gov/compound/53429448
Set type: drug perturbation
Association: gene-drug perturbation associations by differential expression of gene following drug perturbation
Measurement: gene expression by RNA-seq

Increased expression (26):
RPS14, RPL37A, FAU, MT1E, RPL38, RPL41, RPS27, NDUFA11, RPLP1, COX8A, RPLP2, RPL35A, S100A2, RPS29, DLL4, MLF2, C19orf33, MORN3, PSMB6, NDUFB10, MRPL52, UBC, COX6B1, MYL12B, UQCR11,
ROMO1

Decreased expression (3):
- PKM (pyruvate kinase M1/2)
- MCM3 (minichromosome maintenance complex component 3)
- PPM1G (protein phosphatase, Mg2+/Mn2+ dependent 1G)
